Organism: Homo sapiens
Source: Harmonizome dataset Tahoe Therapeutics Tahoe 100M Perturbation Atlas
Set type: drug perturbation
Association: gene-drug perturbation associations by differential expression of gene following drug perturbation
Measurement: gene expression by RNA-seq

Increased expression (100):
ACTG1, AKAP12, SPTBN1, PABPC1, HSP90AB1, SPAG9, SMAD3, PCBP2, DSCAM, ANXA2, NPM1, EEF2, SERPINE1, GOLGA4, WDR43, TRIO, PPP1R15A, NAV2, FMNL2, AKAP13, ARHGAP26, FLNB, HNRNPA1, TNIP1, PSME4,
LDHA, IQGAP1, PGK1, VMP1, MSN, ITGB1, BIRC6, PUM2, OGA, CRIM1, UBR5, POTEF, EEF1A1, EIF4G2, TPM3, MCL1, VEZT, MYH9, DYNC1H1, ABL2, GPRC5A, NEDD4, GLS2, KDM2A, JMJD1C,
SUCO, RASA2, ZCCHC7, FNDC3B, UBA6, EIF3A, PTPRJ, ARHGAP5, RND3, COPA, PALM2AKAP2, RB1CC1, PFKFB3, ANO6, PHLDB2, TM4SF1, BZW1, USP9X, MAP2K1, BTAF1, CSNK1A1, ANXA1, WDR45B, SBF2, ITGA2,
SDC4, RTN4, FXR1, NBAS, DGKD, SRP54, DENND4A, FBL, CNOT1, CLTC, TCIM, CALU, MINDY2, PICALM, UACA, URI1, NUP58, MYOF, PRRC2C, BNIP3L, ARIH1, ECPAS, CCNY, ADAM17, MDM2

Decreased expression (100):
TMSB10, PDE4D, FTL, RPS19, GAPDH, RPLP1, VIM, RPS6, FTH1, TPT1, IGFBP3, IGFBP4, MT2A, RPS24, RPL35A, PAPPA, PTMA, AKR1C2, RPL23, KYNU, KRT81, CYP24A1, RPLP2, S100A10, RPL28,
CD55, BASP1, RPS8, RPL19, RPL37A, MAP1B, RPS23, ZBTB20, RPS13, HSP90AA1, NAMPT, RPL26, TPM1, RNF213, RPS16, RPS29, ALCAM, CNRIP1, EGFR, OSMR, PDE10A, BICC1, HSPA5, RPS11, RPL12,
CSGALNACT1, AKR1B1, STAT1, RPL31, RPL9, COXFA4L3, IER3, RPS17, RPL34, PARP14, NCOA7, RPS5, ALDH1A1, SP100, RPS20, RPL27, RPL32, UBB, TNFAIP2, RPS3, NRG1, EHBP1, RPL38, LGALS1, EXT1,
MARCKS, IGFBP1, HMGA1, H1-0, RPS14, RPL35, ABCC3, PBX1, SLC7A11, IGF1R, AKR1C1, ANTXR1, PFN1, RPS12, RPS25, RPL13A, CP, CALM2, TKT, PNRC1, RRBP1, NRP1, KRT7, GABRB3, GLIS3

Set: Fedratinib (hydrochloride hydrate)_A549
Fedratinib (hydrochloride hydrate) perturbation in A549 cell line (Tahoe Therapeutics)
